Organism: Homo sapiens
Source: Harmonizome dataset CM4AI KOLF21J CRISPRi Gene Perturbation Atlas
Set type: gene perturbation
Association: gene-gene perturbation associations by differential expression of gene A following perturbation of gene B
Measurement: gene expression by RNA-seq

Increased expression (270):
SLC6A2, GYPE, THRSP, KNSTRN, ABCG4, GUCY2D, C9orf152, LRRC10B, SHISA7, SLC28A3, CD68, SLC25A45, SGPP2, OR10A3, RPL41, RP1L1, RPS15A, SCN2B, PRICKLE4, PGAM4, MUC1, SLC35G5, PLXDC2, MYBPC1, CPB1,
TTLL8, KIF2C, FAM161B, KRTAP13-4, CD36, LKAAEAR1, IRX3, C5orf46, ASCL2, NLRP6, RAB7B, RARRES2, FGF4, SLC10A6, ABCA4, ADAT3, LONRF3, NPIPA3, NPIPA8, LRRC61, PTK6, TAS2R13, TSHZ3, AIPL1, CHRNB3,
CLNK, PDE6C, DUSP13B, SLC2A5, RPS9, FCMR, LINC02268, SPATA25, PARVG, PCDHGC4, BEST3, ABCB11, DPY19L3, SLC2A2, MGAT4D, CLDN14, IFT70A, C17orf113, RHEX, IHO1, TAFA3, JAML, GPAT3, GOLGA6L7, PTH1R,
PROP1, GPR88, FAM131C, BLNK, C3orf80, CHRD, GGT5, RPS14, RPS16, RPS12, OR2A1, RPL36A, TBX20, SLC22A11, ACTA1, OST4, HSP90AB1, VCX3B, EXOC3L1, NPFF, PIWIL3, PRR19, C1QL2, ZAN, RPL10,
OR2A12, TMEM233, FABP9, DCLK3, CHIT1, SLC4A1, ARL13A, ZGLP1, ARHGAP20, EPHA5, TPPP2, ZNF366, DMRT1, SIGLEC15, CDH17, MORC1, PRPH2, TTBK1, OCA2, TMPPE, TRIM7, ERICH6, RAD21L1, CPSF4L, PKHD1L1,
RPL5, ESYT2, RPL9, PIH1D2, RPL8, MAMLD1, EMP1, RPS28, PPP1R14C, GRIN3B, CSTA, SLC22A24, ASTL, CHRNA2, SERPINI2, EEF1A1, SLC36A4, ACSS1, LRRC74B, SFTA2, CLCA1, AQP1, RPL12, SLC17A6, STRC,
NPM2, NKPD1, ART4, CD84, AGBL4, TMEM156, TGM3, STRADB, WNT4, HLA-G, PRSS53, TBC1D28, ZXDB, C5AR2, IL12B, ABCA13, QPCT, XRCC6, ADCY4, EFCC1, GBX1, DKK1, HRCT1, NMBR, TCEAL4,
GPR143, NRG2, XKR4, RPL23, MKRN1, PIP4P2, RPL13, UBE2D2, TRMT2A, TM9SF3, HDAC1, ENC1, DDX39A, RBX1, EDEM3, RPS19, UST, MFAP3L, SACK1F, JUP, TBX22, TUBB2A, RPL13A, GAL, RPL31,
POLR3G, ATP6V0C, RAB12, CHRNE, CTDSPL, UBE2S, EIF3D, RPL21, HEATR5A, RAB43, PCNX1, RPL39, RAD21, PIWIL4, RPL26, USP34, RPS2, IFI27L2, P2RY6, XIAP, ZNF23, CINP, PHKB, CLCN3, RPS8,
RPL24, RPS18, UGP2, ADGRF3, EEF2, RPLP2, SLC7A11, PSAT1, SERBP1, ENTREP1, COL28A1, CRTAP, SPG11, ZNF507, TMTC1, APOC1, NOD1, SERINC5, MTHFD2, ANKHD1, RNFT2, RPS17, DLST, RPS24, VPS4B,
NUDT1, PTEN, TOMM20, RPL28, CMC1, RIOX2, PLEKHA7, DDX6, RAI2, RPL27, AXIN1, RPS3, RPS23, ACTG1, PFDN5, ELP2, GPAM, GFOD2, PARP14, PYCARD

Decreased expression (156):
MSRB3, SRSF3, ANKMY1, TMEM238, BBS9, DPYSL2, KLHDC9, PIGW, SRSF7, CSRP1, DPEP1, HAUS6, TRPV4, MLKL, RPH3A, ZNF485, CSTF1, EXT2, CACNA2D3, TEPSIN, CLUL1, GPR139, H4C16, DENND3, SPDYE16,
RPL7L1, DPPA2, SLC67A1, DGLUCY, SLC15A5, TMEM79, DDX47, FLACC1, ZNF804B, NPPC, IL6ST-DT, LRRC55, TMOD4, C3orf52, SLC9A2, FRK, IRF9, SOX21, GPR87, NKX3-1, ECT2L, KLHL34, ASIC4, DMBX1, GIPR,
SLC2A9, FAM24B, SLC12A5, CYP2C18, TSKS, SYTL3, LRP3, IFI35, ACAN, CYP2J2, AGBL1, INSM1, PDCL2, GRIK5, SLA2, TMEM213, CNR1, DKK2, COL17A1, TTC29, HFE, HTR2B, EHHADH, TSPAN9, GJD3,
CDH7, CALCOCO1, TIGD5, GSAP, MSMO1, PPEF1, ADAM28, LYPD1, HSP90B1, NME9, PLEKHA4, U2AF1, TMA7, DHCR24, CBR4, PGAP3, DUSP19, FMN2, PSTK, RECK, UBXN8, EYS, TGIF2, RNF2, MFSD2B,
PHF20, PLPP2, EPHA8, DPF3, CYP1B1, SHF, TTLL5, ZNF331, CASP9, SAMM50, GGA3, EIF5, TNFSF12, ZNF747, DHRS11, PPP4C, PSTPIP2, CCDC97, IQANK1, MAPT, ELOVL2, GNG11, ALPK1, COMMD9, SGF29,
SOS2, GSKIP, COX18, SMCO4, PRUNE2, DEPDC1B, CCNA2, TIMM23B, PFKP, CUBN, CDC42EP5, H4C3, ZNF510, CCDC14, ST3GAL2, RCL1, KRTCAP3, PTPN1, ITGB1, SLFNL1, THAP3, SAE1, GTF2H2C, DZIP1, SNX19,
ZDHHC11, KPNB1, CACNG8, ANKRD17, SDCBP2, CREB1

Gene set: MRPL16
mitochondrial ribosomal protein L16. Mammalian mitochondrial ribosomal proteins are encoded by nuclear genes and help in protein synthesis within the mitochondrion. Mitochondrial ribosomes (mitoribosomes) consist of a small 28S subunit and a large 39S subunit. They have an estimated 75% protein to rRNA composition compared to prokaryotic ribosomes, where this ratio is reversed. Another difference between mammalian mitoribosomes and prokaryotic ribosomes is that the latter contain a 5S rRNA. Among different species, the proteins comprising the mitoribosome differ greatly in sequence, and sometimes in biochemical properties, which prevents easy recognition by sequence homology. This gene encodes a 39S subunit protein. [provided by RefSeq, Jul 2008] (NCBI Entrez Gene Database, 54948)
